CPC004 PC3 6H-indirubin-3?-monoxime-10.0
Homo sapiens, Enrichr library LINCS L1000 Chem Pert

Set type: genes differentially expressed after treatment with a drug or compound
Resource: https://clue.io/

Up-regulated or higher (3):
PARD3 MLF1 ADH5

Down-regulated or lower (11):
ANKRD36BP2 APEH CLN5 CREBBP CTTN DYNC1LI2 HDAC6 ITGA2B LYRM1 MAP3K12 PTPRA
